Gene set: ATPA
Species: Homo sapiens
Database: Enrichr library LINCS L1000 Chem Pert Consensus Sigs
Set type: genes differentially expressed after treatment with a drug or compound
Resource: https://maayanlab.cloud/sigcom-lincs/#/Download

Up-regulated or higher (249):
ABCG1, ACSL1, ACTN1, ADCY1, ADI1, AEBP1, AGAP1, AKAP8L, AKAP9, AKR1B1, AKT1, ALDH3A2, ALOX5, ANO10, ARHGAP29, ARPP21, ATF7IP, BAD, BASP1, BCAT2, BCHE, BID, BMP2, CADM1, CALD1,
CALML5, CAMK2N1, CASP2, CAV1, CAV2, CAVIN1, CCDC85B, CCNB1, CCND2, CCNF, CD163, CD320, CDA, CEACAM6, CHI3L2, CHL1, CHST15, CKB, CLIC4, CNN1, CNPY2, COCH, COL1A1, COL1A2, COL3A1,
COL4A5, COL6A2, COL6A3, CORO2B, CPM, CPS1, CSGALNACT1, CSRP1, CSRP2, CTSH, CUX1, CYBB, CYCS, DENND2D, DIRAS3, DLG5, DMD, DMTF1, DMXL2, DNAJA1, DVL1, EFNB2, EIF2AK3, EIF2S3, EIF3B,
EIF5A, ENAH, EPHB6, ERAP2, ERBIN, EXT1, FAM111A, FPGS, FRMD4B, FSTL1, FTH1, GALNT7, GGCT, GJA1, GNA11, GOLGA8A, GOLM1, GPR88, GPRC5B, GULP1, HEPH, HLA-B, HPGD, HSD17B11, HSPA2,
HSPA8, HTRA1, IER5, IGF2BP3, IGFBP5, IKZF1, IL11RA, IPO13, IQGAP2, ISG15, ITGA8, JAG2, JCHAIN, JUNB, KCNMB1, KCTD12, KDELR3, KLK2, KLK3, KLK5, KMT5B, LAMA4, LAMB1, LEF1, LGR4,
LMOD1, LPCAT1, LTBP3, LUC7L3, LUM, LYN, MAOA, MAOB, MAP3K5, MAPK13, MARCKS, MAT2A, MATN2, MCAM, MCM7, MID1, MINK1, MIOS, MLPH, MMP9, MPPED2, MPRIP, MTUS1, MYLIP, MYLK,
NADK, NAV2, NCALD, NCAM1, NDUFB2, NELL2, NETO2, NLRP2, NOP56, NOTCH2NLA, NPY, NRCAM, NSMF, NSUN5, NUP133, NVL, OGN, OPN3, PAEP, PAX5, PCNA, PCP4, PDE10A, PDHX, PEG10,
PHKA1, PIAS1, PILRB, PLBD1, PLK2, PLOD2, PLXNA1, PLXNB2, PLXND1, PMM2, PNN, POU2AF1, PPFIBP2, PRKACB, PSMB8, PSRC1, PTGDR, PTPRK, PUS7, QPCT, RAB40B, RACGAP1, RCN1, RESF1, RFNG,
RHOB, RIN2, RNASET2, RNF167, S100P, SAC3D1, SCGB1D2, SCGB2A1, SCGB2A2, SH3GLB2, SHC1, SI, SLC25A13, SLC26A2, SLC26A3, SMAD1, SMC1A, SNAI2, SNX5, SOCS2, SPARCL1, SPATA20, SPINK1, SPTSSA, STK39,
SULT1C2, TBC1D4, TESK1, TIAM1, TIMCC, TIMELESS, TIMM13, TMEM131, TMEM259, TNFRSF21, TNFSF13, TPD52, TRIB2, TSPYL5, TUBA4A, UBQLN2, USP22, USP47, VNN1, WFDC1, WSB1, YTHDF1, ZBED5, ZNF394

Down-regulated or lower (246):
AGTPBP1, CR2, EMP1, CRNN, PCSK1N, CLIC5, SALL2, PROCR, DSG3, RAB21, REG1B, VAT1, LOX, VPS8, NAP1L3, BBOF1, NUCKS1, SPRR2B, HLA-DQA1, SAP18, SPAG6, LTB, GATM, CXCL14, INSIG1,
FOXD1, TNFAIP6, GNAQ, RIPK2, BAX, ETS1, AGT, GDF15, SDC2, DLK1, TPBG, S100A8, BAG3, RBP4, ACKR1, CORO1A, GOT1, CNOT8, IFIT5, BEX1, PENK, CDKN2C, MLF1, SOBP, NME7,
FEZ1, SFRP1, SCD5, TRIM29, PROM1, UROD, ERH, TMCO1, RIDA, ACKR3, KRT6A, IDO1, TMPRSS4, FBLN2, IFIT1, DAZAP2, IFT88, AHSP, KRT15, DKK2, APOD, PDZK1IP1, CRABP2, GNAS, UPK1B,
SPRR1A, UGCG, TRPS1, TMEM204, S100A2, ANKRD46, SERPINF1, MUC4, ACAA2, AGO2, SERPINB3, DEDD, CREM, SERPINB1, SNX7, MYL12A, TNS1, KRT5, HOXB2, SCD, KDSR, FCER1A, CSGALNACT2, HSBP1, MPO,
CETN2, IL1RN, SLC4A4, TMEM231, GPC3, ATP7B, SLC22A4, WBP2, ARL3, IKBKE, TIMP3, PLAC8, G6PD, NTRK2, EIF4EBP1, C3, HEATR1, TF, CLDN10, STC2, FBN2, STATH, DKK1, CCDC92, TSC22D3,
SLC2A1, VPS4B, OPHN1, CYP1A1, UFM1, MAL, TFPI, MYH2, MMP7, HSPA13, SLC35G2, RELB, COPS7A, STAM, MELK, ADAM28, KRT14, MMP3, MRPL39, TNNC1, NSDHL, IFI44, ATP6AP1, XBP1, PI3,
PPOX, INHBA, COTL1, ADCY2, ALDH1A1, KRT23, ALDH3A1, HOXC6, MMP1, ERLIN2, MUC16, RAP2C, SLC25A15, AREG, PXMP2, UBR7, CALR, CLCA4, GPX2, PHLDA1, NPR3, ELK3, HBD, CH25H, APOLD1,
ELF1, RGS1, DDIT4, CYP4B1, OPTN, LRIG1, KRT6B, TEX10, MEOX2, B4GALT4, NME5, SPRR3, GPR183, TBC1D31, FABP4, SPRR1B, ARMCX1, AZU1, SLC4A1, TTN, AHNAK2, PDZK1, IL32, SERPINI1, FABP5,
S100A9, LGALS1, PBX1, PSAT1, DAXX, GEM, SKP1, RGS10, TLR4, KCNJ15, LAGE3, DLST, TPPP3, MMP10, GSTZ1, ADH7, LYZ, ITGB2, CGRRF1, TWIST1, CDC20, CLDND1, MOK, ZDHHC11, ROBO1,
NRIP3, TSPAN7, LMCD1, F13A1, TCN1, MB, TCTN2, MED6, EPB42, MNAT1, PSMA3, GRB7, AQP1, SPOCK2, LRRC49, HBB, CPA3, KRT13, SLC2A3, CXCL10, DCK
